MGS930 Murine age86wk skel muscle S6K1 KO v WT E-MEXP-2320
Mus musculus, Enrichr library SysMyo Muscle Gene Sets

Study: E-MEXP-2320
Set type: genes differentially expressed in disease samples or models against controls
Resource: http://sys-myo.rhcloud.com/

Down-regulated or lower (140):
Bltp3a Stau2 Ubxn1 Trpm4 Zfp706 Zfp677 Ruvbl2 Siah2 Mpi Rab11fip3 Shisa4 Slain2 Zfp719 Nutf2 Ppcs Cyb5d2 Tgfb2 Tceal7 Pdlim3 Trappc4 Heatr5b Xrcc5 Copz2 Uba6 Rab40b
Nlk Stradb Cxxc5 Rala Creb3l2 Polr3g Cobl Zfp46 Plekhh3 Hspb2 H2az2 Zfp954 Castor2 Fzd7 Mbd3 Kctd15 Zfp710 Spast Stbd1 Pdlim7 Zfp260 Scn4b Cyb5r1 Fkbp4 2810002D19Rik
Rubcn Dynll1 Bcl6 Cap2 Gskip Bloc1s5 Jsrp1 Apbb2 Rps6kb1 Fxyd6 Lig4 Slc16a10 H3c15 Gtf2e2 Hif1an Socs5 Rex1bd Parp16 Tmem230 Efr3a Mis12 G3bp1 Adss1 A430046D13Rik Ccdc43
Mllt11 Ptx3 Pomk Mtfmt Lsm10 Bpnt1 Mtfr1 Septin11 Fam20c Tmem263 Aptx Uqcc3 Ttll1 Zfp354b Ccm2 9330159F19Rik P4ha1 Rab11fip5 Lsm2 Uba2 Ggcx Pwwp3a Ccne2 Zfp667 Znhit1
Sbk1 Tnk2 5031439G07Rik Synpo2 Mien1 Rnf150 Cacng6 4930579G24Rik Smyd2 Ptdss1 Ntmt2 Mrpl28 Tubd1 Angpt1 Arhgap12 Nudcd1 Asb12 2310030G06Rik Nedd1 Pdp1 Ky 1700025G04Rik Adi1 Josd2 Hrc
Tbcb Cyfip2 Morn2 Ttc17 Nmrk1 Rragd Pwwp3b 1110002E22Rik Dusp10 Ywhag Iglv1 Acvr1 Serpinh1 1600014C10Rik Ctnna3
